Gene set: Niclosamide (olamine)_NCI-H2347
Species: Homo sapiens
Database: Harmonizome dataset Tahoe Therapeutics Tahoe 100M Perturbation Atlas
Description: Niclosamide (olamine) perturbation in NCI-H2347 cell line (Tahoe Therapeutics)
Set type: drug perturbation
Association: gene-drug perturbation associations by differential expression of gene following drug perturbation
Measurement: gene expression by RNA-seq

Increased expression (100):
HSPA5, FN1, NPM1, BHLHE40, DCBLD2, SQSTM1, NAMPT, ANXA2, PLEC, YWHAZ, SLC38A1, LAMC2, ASPH, ALCAM, CCND1, RAD21, CALM2, AHNAK, KDM3A, HNRNPA2B1, MARCHF6, HMGB2, MYH9, HNRNPU, APP,
TM4SF1, RPL4, TMSB4X, TPT1, KRT7, PLAU, EEF2, GARS1, CD55, HSPA8, SPTBN1, NEDD4L, ZFAND3, LMO7, ABTB2, TRIO, TFRC, TXNRD1, NAP1L1, CANX, RLF, ZNF292, MSMO1, EEF1A1, TARS1,
PEG10, SGMS2, NFKB1, DDX5, DHX9, DSCAM, TAF1D, RHEB, ELL2, PAPOLA, SPAG9, MAL2, RPL14, SCD, DYRK1A, SMG7, NCOA7, ABL2, ZSWIM6, EIF3E, CLINT1, WDR43, SDC4, FNDC3B, IFRD1,
FLNA, PTP4A2, SMAD3, CTNNA1, HNRNPK, LAMB3, HDLBP, ANLN, CAPN2, PPP1R15A, ARIH1, IRF6, NT5E, PTK2, GNAS, ARF1, RRAS2, PPP2R2A, PPP6R3, YBX3, DHX15, EPCAM, HIVEP2, IQGAP1, EIF4A2

Decreased expression (100):
GAPDH, FTL, ITGA2, NDRG1, IFI27, TMSB10, MT2A, IFI6, IGFBP3, ZFP36L1, GPRC5A, ISG15, WSB1, POTEF, P4HA1, IFITM3, FTH1, RPLP2, RPS19, PLOD2, HSP90B1, FBXO32, LIMCH1, HLA-B, IFITM1,
S100A9, HMGA1, RPS23, UBA6, G0S2, MDK, TXNIP, RPS12, DDX60, TMEM165, TANC2, SEMA3B, CSTB, SERPINB1, ITCH, EIF2AK2, FAM3C, MSN, HLA-A, P4HB, IFI44L, HSP90AA1, CLDN4, IFI16, SMURF1,
RPS27, BASP1, MRPS6, PHLDA1, EFNA5, PCBP2, SOX4, FOSL1, ENO2, SACK1A, VEGFA, RPS17, RNF213, LDHA, RPS25, SLC2A3, LY6E, ESRP1, PDIA3, RPL9, PLAUR, ADAR, RPS13, RALGPS2, AKAP9,
APLP2, RPL21, CTNNB1, MX2, RPL36, RAD51B, PFN1, LGALS1, PARP14, TOP2A, COXFA4L3, HSPB1, S100A11, DDX60L, RPS29, MX1, EDIL3, SBF2, PPDPF, VIM, JUP, UQCRB, RBM25, MAML2, RAI14
